Organism: Homo sapiens
Source: DSigDB
Evidence: expression signature from Connectivity Map microarrays

Up in MCF7 cells (4):
- BNIP3 (BCL2 interacting protein 3)
- SPP1 (secreted phosphoprotein 1)
- KDM3A (lysine demethylase 3A)
- BNIP3L (BCL2 interacting protein 3 like)

Compound: cobalt chloride
